Organism: Homo sapiens
Source: Harmonizome dataset LINCS L1000 CMAP Chemical Perturbation Consensus Signatures
Set type: small molecule perturbation
Association: gene-small molecule associations by differential expression of gene following small molecule perturbation
Measurement: gene expression by L1000 assay

Increased expression (18):
SLC7A2, SLC66A3, FSD1, KCNC3, SOAT1, WRNIP1, MITF, GJB1, DYRK3, KSR1, CD68, KIF25, ODAD2, NKX6-1, NCKAP1, SSX7, ZSCAN5A, SRC

Decreased expression (16):
- IKZF1 (IKAROS family zinc finger 1)
- CLTC (clathrin heavy chain)
- PNKP (polynucleotide kinase 3'-phosphatase)
- ADIRF (adipogenesis regulatory factor)
- HCP5 (HLA complex P5)
- MEF2C (myocyte enhancer factor 2C)
- PAX5 (paired box 5)
- ABCD4 (ATP binding cassette subfamily D member 4)
- HEPH (hephaestin)
- MSH6 (mutS homolog 6)
- S1PR1 (sphingosine-1-phosphate receptor 1)
- LDAH (lipid droplet associated hydrolase)
- RNF43 (ring finger protein 43)
- PRDM1 (PR/SET domain 1)
- BEND5 (BEN domain containing 5)
- ARAP2 (ArfGAP with RhoGAP domain, ankyrin repeat and PH domain 2)

Gene set: BRD-K50822286
